Set: L-Thyroxine (sodium salt pentahydrate)_A-427
Species: Homo sapiens
Database: Harmonizome dataset Tahoe Therapeutics Tahoe 100M Perturbation Atlas
Description: L-Thyroxine (sodium salt pentahydrate) perturbation in A-427 cell line (Tahoe Therapeutics)
Set type: drug perturbation
Association: gene-drug perturbation associations by differential expression of gene following drug perturbation
Measurement: gene expression by RNA-seq

Increased expression (100):
- ITGB1 (integrin subunit beta 1)
- HSP90AB1 (heat shock protein 90 alpha family class B member 1)
- SCD (stearoyl-CoA desaturase)
- JMJD1C (jumonji domain containing 1C)
- MMP12 (matrix metallopeptidase 12)
- YAP1 (Yes1 associated transcriptional regulator)
- HIVEP2 (HIVEP zinc finger 2)
- RPS2 (ribosomal protein S2)
- AREG (amphiregulin)
- HSPA9 (heat shock protein family A (Hsp70) member 9)
- IMMP2L (inner mitochondrial membrane peptidase subunit 2)
- PCBP2 (poly(rC) binding protein 2)
- TPM3 (tropomyosin 3)
- RPL3 (ribosomal protein L3)
- PDE4D (phosphodiesterase 4D)
- VMP1 (vacuole membrane protein 1)
- XPOT (exportin for tRNA)
- HUWE1 (HECT, UBA and WWE domain containing E3 ubiquitin protein ligase 1)
- ASPH (aspartate beta-hydroxylase)
- ERO1A (endoplasmic reticulum oxidoreductase 1 alpha)
- PHC3 (polyhomeotic homolog 3)
- POTEF (POTE ankyrin domain family member F)
- RTN4 (reticulon 4)
- CCNL1 (cyclin L1)
- SEMA3C (semaphorin 3C)
- KTN1 (kinectin 1)
- RSF1 (remodeling and spacing factor 1)
- RPS12 (ribosomal protein S12)
- MAP1LC3B (microtubule associated protein 1 light chain 3 beta)
- SESN2 (sestrin 2)
- TAF15 (TATA-box binding protein associated factor 15)
- HMGA2 (high mobility group AT-hook 2)
- NEBL (nebulette)
- PRELID2 (PRELI domain containing 2)
- ATRX (ATRX chromatin remodeler)
- HDGF (heparin binding growth factor)
- DIP2B (DIP2 acetate--CoA ligase B (putative))
- EGR1 (early growth response 1)
- PCM1 (pericentriolar material 1)
- AKAP9 (A-kinase anchoring protein 9)
- P4HA1 (prolyl 4-hydroxylase subunit alpha 1)
- BRD2 (bromodomain containing 2)
- INTS6 (integrator complex subunit 6)
- SETD5 (SET domain containing 5)
- TTC17 (tetratricopeptide repeat domain 17)
- BLZF1 (basic leucine zipper nuclear factor 1)
- RBM25 (RNA binding motif protein 25)
- SPATS2 (spermatogenesis associated serine rich 2)
- TSC22D2 (TSC22 domain family member 2)
- APLP2 (amyloid beta precursor like protein 2)
- PTEN (phosphatase and tensin homolog)
- MCL1 (MCL1 apoptosis regulator, BCL2 family member)
- MANBA (mannosidase beta)
- PITPNC1 (phosphatidylinositol transfer protein cytoplasmic 1)
- SNX14 (sorting nexin 14)
- KDM4C (lysine demethylase 4C)
- MYH9 (myosin heavy chain 9)
- HSPA8 (heat shock protein family A (Hsp70) member 8)
- TAS2R14 (taste 2 receptor member 14)
- RAB7A (RAB7A, member RAS oncogene family)
- RPS18 (ribosomal protein S18)
- ZFYVE16 (zinc finger FYVE-type containing 16)
- ANKRD12 (ankyrin repeat domain 12)
- PHLDA1 (pleckstrin homology like domain family A member 1)
- AFF4 (ALF transcription elongation factor 4)
- PRKCE (protein kinase C epsilon)
- CAMKMT (calmodulin-lysine N-methyltransferase)
- ANKRD17 (ankyrin repeat domain 17)
- CEP57 (centrosomal protein 57)
- NRDC (nardilysin convertase)
- BABAM2 (BRISC and BRCA1 A complex member 2)
- CAMK2D (calcium/calmodulin dependent protein kinase II delta)
- TMEM41B (transmembrane protein 41B)
- ANKRD36 (ankyrin repeat domain 36)
- NRXN3 (neurexin 3)
- PSME4 (proteasome activator subunit 4)
- GIGYF2 (GRB10 interacting GYF protein 2)
- ERO1B (endoplasmic reticulum oxidoreductase 1 beta)
- ASH1L (ASH1 like histone lysine methyltransferase)
- RPL37A (ribosomal protein L37a)
- MBD5 (methyl-CpG binding domain protein 5)
- USP34 (ubiquitin specific peptidase 34)
- RNF128 (ring finger protein 128)
- EDARADD (EDAR associated via death domain)
- CSNK1A1 (casein kinase 1 alpha 1)
- ZNF407 (zinc finger protein 407)
- SET (SET nuclear proto-oncogene)
- RNF13 (ring finger protein 13)
- MSN (moesin)
- VCL (vinculin)
- ARID1A (AT-rich interaction domain 1A)
- TBL1XR1 (TBL1X/Y related 1)
- RCOR1 (REST corepressor 1)
- UBA6 (ubiquitin like modifier activating enzyme 6)
- ANKUB1 (ankyrin repeat and ubiquitin domain containing 1)
- KCNQ5 (potassium voltage-gated channel subfamily Q member 5)
- PAFAH1B1 (platelet activating factor acetylhydrolase 1b regulatory subunit 1)
- ASCC3 (activating signal cointegrator 1 complex subunit 3)
- PTPN6 (protein tyrosine phosphatase non-receptor type 6)
- WWOX (WW domain containing oxidoreductase)

Decreased expression (100):
- VIM (vimentin)
- TMSB10 (thymosin beta 10)
- PCDH7 (protocadherin 7)
- MYL12B (myosin light chain 12B)
- SEMA3A (semaphorin 3A)
- BIRC3 (baculoviral IAP repeat containing 3)
- NLGN1 (neuroligin 1)
- CELF2 (CUGBP Elav-like family member 2)
- ALDH1A1 (aldehyde dehydrogenase 1 family member A1)
- CLDN1 (claudin 1)
- CUBN (cubilin)
- AHNAK (AHNAK nucleoprotein)
- DST (dystonin)
- DPYD (dihydropyrimidine dehydrogenase)
- HNRNPA2B1 (heterogeneous nuclear ribonucleoprotein A2/B1)
- DLC1 (DLC1 Rho GTPase activating protein)
- HSPA5 (heat shock protein family A (Hsp70) member 5)
- CDK6 (cyclin dependent kinase 6)
- ARL6IP1 (ARL6 interacting reticulophagy regulator 1)
- NAP1L1 (nucleosome assembly protein 1 like 1)
- RPS24 (ribosomal protein S24)
- ERBB4 (erb-b2 receptor tyrosine kinase 4)
- ADGRG6 (adhesion G protein-coupled receptor G6)
- LMO7 (LIM domain 7)
- TEAD1 (TEA domain transcription factor 1)
- H1-0 (H1.0 linker histone)
- RASAL2 (RAS protein activator like 2)
- ROBO2 (roundabout guidance receptor 2)
- CCND1 (cyclin D1)
- ZNF804A (zinc finger protein 804A)
- KLF6 (KLF transcription factor 6)
- RPLP1 (ribosomal protein lateral stalk subunit P1)
- SPIDR (scaffold protein involved in DNA repair)
- SNCA (synuclein alpha)
- SERPINB2 (serpin family B member 2)
- SLC38A2 (solute carrier family 38 member 2)
- MDM2 (MDM2 proto-oncogene)
- GNAS (GNAS complex locus)
- EDN1 (endothelin 1)
- PTGES3 (prostaglandin E synthase 3)
- ACTG1 (actin gamma 1)
- ECT2 (epithelial cell transforming 2)
- CALM2 (calmodulin 2)
- SMURF2 (SMAD specific E3 ubiquitin protein ligase 2)
- TMEM123 (transmembrane protein 123)
- SYT1 (synaptotagmin 1)
- CXADR (CXADR cell adhesion molecule)
- NF1 (neurofibromin 1)
- HNRNPU (heterogeneous nuclear ribonucleoprotein U)
- EIF1 (eukaryotic translation initiation factor 1)
- RPL12 (ribosomal protein L12)
- RAD21 (RAD21 cohesin complex component)
- HDLBP (high density lipoprotein binding protein)
- SF3B2 (splicing factor 3b subunit 2)
- KIF5B (kinesin family member 5B)
- TUBB (tubulin beta class I)
- RPS19 (ribosomal protein S19)
- RPL8 (ribosomal protein L8)
- STARD4 (StAR related lipid transfer domain containing 4)
- LMAN1 (lectin, mannose binding 1)
- ANXA1 (annexin A1)
- RPL35A (ribosomal protein L35a)
- RPLP0 (ribosomal protein lateral stalk subunit P0)
- PPP2R2A (protein phosphatase 2 regulatory subunit Balpha)
- CALR (calreticulin)
- RPL34 (ribosomal protein L34)
- FTL (ferritin light chain)
- EIF4A1 (eukaryotic translation initiation factor 4A1)
- CCT4 (chaperonin containing TCP1 subunit 4)
- EGLN1 (egl-9 family hypoxia inducible factor 1)
- HSPD1 (heat shock protein family D (Hsp60) member 1)
- CCDC47 (coiled-coil domain containing 47)
- CNRIP1 (cannabinoid receptor interacting protein 1)
- PPP6R3 (protein phosphatase 6 regulatory subunit 3)
- RPL11 (ribosomal protein L11)
- SLC25A36 (solute carrier family 25 member 36)
- RPL32 (ribosomal protein L32)
- ZDHHC2 (zDHHC palmitoyltransferase 2)
- CSGALNACT1 (chondroitin sulfate N-acetylgalactosaminyltransferase 1)
- GJA1 (gap junction protein alpha 1)
- RPS3 (ribosomal protein S3)
- DDX5 (DEAD-box helicase 5)
- TGM2 (transglutaminase 2)
- RIMS2 (regulating synaptic membrane exocytosis 2)
- UBE2E2 (ubiquitin conjugating enzyme E2 E2)
- SMC4 (structural maintenance of chromosomes 4)
- PUM1 (pumilio RNA binding family member 1)
- EIF4G3 (eukaryotic translation initiation factor 4 gamma 3)
- SRP72 (signal recognition particle 72)
- SLC38A1 (solute carrier family 38 member 1)
- PRKDC (protein kinase, DNA-activated, catalytic subunit)
- RPL26 (ribosomal protein L26)
- PJA2 (praja ring finger ubiquitin ligase 2)
- HNRNPAB (heterogeneous nuclear ribonucleoprotein A/B)
- HSPB1 (heat shock protein family B (small) member 1)
- BIRC2 (baculoviral IAP repeat containing 2)
- FOXK2 (forkhead box K2)
- NOLC1 (nucleolar and coiled-body phosphoprotein 1)
- RPS21 (ribosomal protein S21)
- BRCA1 (BRCA1 DNA repair associated)
